MIR20A KD human GSE19690 sample 807
Homo sapiens, Enrichr library Gene Perturbations from GEO

Study: GSE19690
Set type: genes differentially expressed after knockdown, knockout, mutation or overexpression of the named gene
Resource: http://www.ncbi.nlm.nih.gov/geo/

Up-regulated or higher (407):
LOC100134445, PPIC, OAT, ACTL9, SPDL1, SCG5, DKFZP586I1420, SACM1L, PET100, H2AC19, CGRRF1, SEPHS2, ENPP2, FGF20, ZFAND2A, LIPG, DNER, NFU1, SGMS1, CSTF3, UGT2B4, SLC22A4, FZD7, SELENOF, OSTM1,
SLC38A6, LYSET, MOB4, ZNF423, CLEC3B, MICA, DEPTOR, LY96, COL4A2, APOLD1, TPRA1, HAUS6, ACBD5, RNF11, TRMT11, HPS5, ARMCX3, DAPL1, HAT1, KLHL15, COMMD8, LOX, IGFBP3, SLC25A43, BORCS7,
RSRP1, THBS1, NAT1, LYPLA1, CD24, DCK, IFRD1, STC2, IL7, FAHD1, POGLUT2, ACYP2, LBH, PMEPA1, PTGFRN, TIPRL, SELENOK, H2AC6, SMAD7, SH3BP4, SLC9A6, MINPP1, STT3A, GSKIP, HERPUD1,
TRAK2, TAF7, TMEFF1, UBTD2, SRP9, SEMG1, KCNE4, LOC730101, COPS5, DNAJC3, UBA3, LOC220729, ID3, CRYAB, LOC100132891, SLC33A1, NIPSNAP3A, BOD1, CYTOR, BCAS2, PHYH, LOC151878, FMC1, HSPB3, FAM174A,
OSTF1, SOAT1, ZBTB21, TENM2, IMPA2, TCEAL7, UBE2E3, SERTAD2, RCN2, ETFDH, CEMIP, TMEM14C, PCDHB7, ZNHIT1, TRGV5, SBDS, CBLL1, TYROBP, TMEM38B, AK5, LOC729887, GNG11, CXCL8, RHOBTB1, ARL15,
C18orf32, GON7, FGF13, PSENEN, DLX2, SERINC1, CCDC9B, EFR3A, HAUS1, EEF1B2, HMGN3, SERTAD4-AS1, GGH, RFK, PTS, ATP13A3, SCOC, MYO1E, RRM2B, ARMCX1, ANK3, ISCU, IGDCC4, PPCS, ERMN,
RAB40A, LILRP2, LOC100289026, AOPEP, PTPN4, DPM3, GNAI1, ANXA8, NPTN, PGM3, GCH1, ZNF177, SNX9, HHIPL2, NMRAL2P, LOC100272216, FOLR1, EVI2A, RPE, PCDHB16, SASH1, PLPPR4, MITD1, TOMM20, COL5A2,
ZNF808, H1-2, BFSP1, DRAM2, SFRP4, CETN3, FLJ30679, DDHD2, LOC100509139, UMAD1, LOC729839, NCKAP1, HSPA13, GASK1B, DCPH1, DMXL1, TPST2, C1D, SYBU, LUM, TRPC1, ABCC2, SNAI2, CYP46A1, TAGLN,
C15orf61, PRADC1, FAT2, GABARAPL3, TMEM119, ID2, CMC1, CYP1B1, ID1, PRSS23, CFAP36, ZNF404, MIR22HG, SELENOT, TSPAN13, LINC00304, SNRPG, CDK7, IMMP1L, ARL1, TM2D3, TRIM16, TVP23B, CPOX, SGK1,
CNN3, UBQLN2, SLC27A3, FUNDC1, SAMD11, EOGT, STYXL2, PLEKHA7, SLC16A6, BEX1, VOPP1, ATP10D, SPINK1, PLAC8, ZMPSTE24, ADAM10, CKS2, LRP11, CALCB, DPP4, VWCE, BHMT2, EML1, CRYZ, COQ5,
GMFB, TMEM14B, CFL2, CMTR2, WDSUB1, MMP10, TMEM263, KLHDC2, CHST2, FAM215A, PDCL3P4, CHMP5, ZNF295-AS1, UBE2Q2, CCL2, HMOX1, LRRC57, NAP1L3, RDH14, DOK7, ADAMTS5, CYB561A3, DOCK11, ADORA2B, SNAPC1,
WSB2, DHX40, TDG, TWSG1, OLFML2B, EBF1, NFIL3, NEK7, STEAP1, BAMBI, DSTN, PRAC1, FASTKD1, GREM1, CCNG1, CRIM1, ETFA, TCEAL8, RRAGB, EGR2, DOK1, UBA2, RWDD1, TDP2, GJA1,
COXFA4, SDC2, PSMA6, PEX11B, MATN2, EFCAB7, GK3, ATP1B1, RCAN1, CYTIP, PDCD10, SERF2, TMED7, MAMDC2, MALT1, LOC100129361, PRPS1, ITGAV, KRCC1, NEAT1, PRAG1, YPEL5, BIRC2, FGF2, FAM107B,
LRRC15, ALPK2, CNGA3, COX14, LIN7B, SLC18B1, GLS, LOC388942, WFDC21P, TMEM87B, PDK4, FAM13B, ATP5ME, DNAJC10, FN3K, ACVR1, CACNB4, MCF2L-AS1, EPDR1, LOC100129069, ALDH1A3, SPIN1, RNF14, SLC35A1, PXK,
TIPARP, HINT3, UFC1, CHPT1, HECW2, NCEH1, LRRC34, SAMTOR, DGKI, ABAT, FLJ38773, KLF10, SYNC, GOLT1B, ATP5MG, TOR1B, GSTO1, ZBTB25, MYLIP, MFAP5, TUBA1A, QNG1, RAB9A, SCP2, MFSD1,
LOC401176, ISCA1, PSMC6, SAT1, CLIC3, RAP1B, TTC8, SPPL2A, DDB1, ARL6, GPAT3, SMIM30, AHSA2P, COX7B, AHRR, STK11IP, TMEM128, TRAPPC6B, TP53I3, COA6, STK26, GFM2, RBX1, FAM89A, UHMK1,
MAP7D2, SLC35A5, FGF14-IT1, COL16A1, GPAM, C2orf80, ATOSA

Down-regulated or lower (193):
AAAS, ADCY4, AIPL1, AKT1, AMOTL2, ANKRD13B, ANKRD33, ANKRD52, ARHGDIA, ARL2, ASF1B, ASPDH, ATN1, ATP13A2, ATP6V0E2, ATXN7L2, BCL2L1, BICDL2, BPIFB6, BTBD2, BTK, C1orf94, C6, CA9, CALM3,
CALR, CCDC106, CD151, CD81, CD82, CDK2AP2, CHI3L1, CIC, CLCN1, CLU, COL6A2, CORO2B, CSF3, CTSD, DHRS11, DMKN, DQX1, DUSP5, EFNA3, EMD, EPAS1, EPN1, ETV1, EXOC3-AS1, FADS1,
FADS2, FAM110D, FASN, FHOD3, FLNA, FRAT1, FXYD5, GAS6, GFPT2, GIT1, GLI1, GPR137, GPR162, GRINA, GYPC, H2BC15, HDHD3, HGC6.3, HMGA1, IFI44L, IFITM1, IFITM2, IFITM3, IL34, INKA2,
IQCC, ITGA3, ITGA7, ITIH6, JSRP1, JUND, KCNK10, KIF28P, KLK14, LAMA5, LBP, LINC01618, LOC100288985, LOC100510640, LOC142937, LOC148709, LOC340178, LOC648987, LTB4R2, LY6E, MAF1, MAP1S, MEFV, MEST, MFAP2,
MID1IP1, MIR3667HG, MLC1, MMP3, MT-ATP6, MT-CO1, MT-ND2, MT-ND3, MT-ND6, MYOG, NR2F1, NT5E, NUP210, OLFML2A, ORAI1, OTC, PCBP4, PCOLCE, PCP2, PELP1, PGLYRP2, PHEX, PHGR1, PITPNM1, PKD1,
PKM, PLAAT4, PLCH2, PLD3, PLTP, PLXNB3, PPL, PPM1G, PRM3, PRR7, PRSS22, PTMS, PTOV1, PTPRU, PTX3, RAB3B, RAC2, RASAL3, RCOR2, RGS4, RNF208, RNPEPL1, RRP7BP, RSPO1, S100A10,
S100A16, SCAF1, SCD, SEMA4B, SERINC2, SH3BGRL3, SHC3, SIGLEC15, SLC24A5, SLC25A1, SLC25A39, SLC29A1, SLC43A3, SLCO4A1, SOX9, SRL, SRM, STC1, STRN4, SUGCT, SUSD3, TAGLN2, TBC1D10B, TGFBR2, TIMP1,
TIPE1, TM7SF2, TMEM255B, TOGARAM2, TRIM47, TRIM67, TSLP, TTYH3, TXNIP, UBE2C, VAT1L, VEGFB, VGF, XRCC3, ZNF205, ZNF28, ZNF793, ZYX
